Experiment: E2F8 KO MOUSE GSE52157 CREEDSID GENE 2828 DOWN
Species: Mus musculus (genes given as human orthologs)
Database: ChEA3 benchmark signatures
Content: genes that go down after a single transcription factor is knocked out, knocked down or overexpressed (GEO study)

Genes (406):
ABCA1, ABCD1, ABCG1, ABHD17B, ABI3, ABLIM1, ACAP1, ACOT2, ADAM23, ADD3, ADGRE4P, ADGRE5, ADGRL3, AFF3, ALDH1A1, ANKRD44, ANPEP, ANTXR2, ANXA5, AP1S3, AP3M1, ARAP2, ARHGAP15, ARHGAP25, ARHGAP4,
ARHGAP45, ARHGDIB, ARHGEF3, ARHGEF6, ARID5B, ARPC1B, ASB2, ATP2A3, AXL, B3GNT5, BACH2, BANK1, BCAR3, BCL9, BIN2, BIRC3, BLK, BLNK, BPGM, BTK, BTLA, CALCOCO1, CALCRL, CALHM2, CAMK1D,
CAMK2D, CARD6, CCL5, CCNDBP1, CCR7, CD180, CD19, CD2, CD22, CD274, CD37, CD38, CD3E, CD3G, CD4, CD48, CD52, CD53, CD69, CD7, CD72, CD74, CD79A, CD79B, CD83,
CD84, CD86, CFP, CHST15, CHST3, CIITA, CLEC2D, CMAHP, CNN2, CNP, CNR2, CORO1A, CPM, CR2, CRIM1, CRIP1, CSF1R, CST3, CTPS2, CTSC, CTSH, CTSO, CTSS, CXCL9, CXCR5,
CYB561A3, CYBA, CYBB, CYFIP2, CYP39A1, CYRIA, CYTH1, CYTH4, CYTIP, DAPL1, DENND1C, DGKA, DNASE1L3, DOCK10, DOCK11, DOCK2, DOCK8, DPP4, DTX1, DUSP16, DUSP6, EBF1, EEIG1, EHD3, ELMO1,
ELOVL5, EML4, EPHX1, EPSTI1, ERO1B, ETS1, ETV3, ETV6, EVI2A, FAM169BP, FCER1G, FCGR2B, FCHSD2, FCMR, FCRL1, FCRL5, FCRLA, FLI1, FMNL1, FNBP1, FOXO1, FOXP1, FXYD5, FYN, GDA,
GDPD3, GGTA1P, GIMAP3P, GIMAP4, GIMAP5, GIMAP6, GLRX, GM2A, GNS, GP2, GPR132, GPR137B, GPR171, GPR174, GPR18, GPR183, GPR65, GRAMD2B, GRAP, GRAP2, GVINP1, HAAO, HAVCR2, HCK, HCLS1,
HIVEP2, HSD17B11, ICOSLG, ID2, IDUA, IFI44, IFNGR1, IGHG3, IKZF3, IL10RA, IL21R, IL27RA, IL2RG, IL6ST, IL7R, INPP4B, IRAK3, IRF4, IRF5, IRF8, ITGAL, ITGAX, ITGB2, KIF21B, KLHL6,
KLK1, KMO, KYNU, LAPTM5, LAX1, LBH, LCP1, LCP2, LIMD2, LIPA, LMBRD1, LPCAT2, LPXN, LRRC61, LRRK2, LSP1, LTB, LY6D, LY86, LY96, LYN, LYNX1, MALT1, MAN2A1, MAP3K5,
MAP4K1, MARCKS, MCTP2, MEF2C, MERTK, MFF, MGAT4A, MIR142, MLLT3, MLXIP, MS4A1, MYADM, MYO1E, MYO1G, MZB1, NAPSA, NCKAP1L, NCOA3, NDST1, NEDD9, NEURL3, NFATC1, NFKB1, NFKBIE, NIPAL3,
NKG7, NRROS, P2RY10, P2RY13, PARP8, PARVG, PAX5, PDE3B, PECAM1, PGAP1, PIK3AP1, PIK3C2A, PLA2G2D, PLA2G7, PLAC8, PLBD1, PLCB2, PLCG2, PLD4, PLEK, PLEKHA1, PLEKHA2, PLPP3, PNPO, POLD4,
POU2AF1, PPP1R16B, PPP1R18, PPT1, PRKCB, PRKD2, PRKX, PRR5, PSD4, PTK2B, PTPN22, PTPRC, PTPRCAP, PXDC1, PYHIN1, RAC2, RALGPS2, RAPGEF4, RASA3, RASGEF1B, RASGRP1, RASGRP2, RASGRP3, RASSF2, RASSF5,
REL, RETREG1, RFTN1, RGS19, RGS2, RHOH, RIGI, RIN3, RIPOR2, RNASE6, RNF11, RNF122, RNF13, RPH3AL, RRAS2, S100A10, S100A11, S1PR1, S1PR3, SAMD9L, SASH3, SATB1, SCIMP, SELL, SELPLG,
SEMA4D, SEMA7A, SEPTIN1, SEPTIN6, SESN3, SH2D3C, SH3BGRL3, SH3BP5, SHISA5, SIK1, SLA, SLAIN1, SLAMF6, SLAMF7, SLC11A1, SLC2A1, SLC30A4, SLC44A2, SLC50A1, SLC7A8, SLC9A7, SLC9A9, SMARCA2, SMIM14, SOAT1,
SORL1, SP100, SPI1, SPIB, SPTBN1, ST6GAL1, ST8SIA4, ST8SIA6, STAP1, STARD5, STAT4, STING1, STK10, SYK, TAGAP, TEC, TESPA1, TGFBI, TGFBR2, THEMIS2, TLR1, TLR3, TLR6, TLR9, TMEM176A,
TMEM176B, TMEM184C, TMEM229B, TMEM243, TMSB4X, TNFRSF13B, TNFRSF13C, TOR4A, TPM4, TRAF1, TREML2, TREML4, TRPS1, TXNDC16, UBE2D1, UBE2H, UBL7, UNC93B1, UPRT, VAV1, VCAM1, VPREB3, WDFY4, WIPF1, WLS,
XAF1, XIST, XKRX, ZDHHC2, ZFP36, ZNF318
